Gene list: Throughput Vta Exposure Emotional GSE36005 3
Species: Mus musculus
Database: Enrichr library RNAseq Automatic GEO Signatures Mouse
Study: GSE36005
Set type: genes differentially expressed between conditions of a GEO RNA-seq study

Up-regulated or higher (250):
Lnx2, S100a8, H4c1, Gm28539, Grtp1, Pate9, Uba52rt, Pirb, Gm3222, Tmem200b, Adamts10, Efemp2, Myo5b, Pdzrn4, Tmem252, Hbb-bs, Tspyl2, Per2, Per3, Psma7, C2cd4c, Cyb5r3, Cpne1, Adamts9, Mif-ps6,
Fxyd5, Gm2445, Unc93b1, Gadl1, RP23-221P20.2, Slc38a5, Gm9800, Pin4-ps, Tnfrsf13c, Slc25a34, Mt3, Gm42791, Fxyd1, Hba-a1, Slc16a11, Rsph3a, Il16, Rhox8, Tceal3, Atoh8, P4ha3, Alas2, Ifitm3, Llph-ps2, Eng,
Bst1, Kank2, Hrct1, Slc4a1, Ushbp1, Vwf, Slc6a4, Tmem176b, Wdr72, Gm5187, Pomc, Gm28778, Ctla2a, Jak3, Fam43a, Galnt15, Hbb-bt, Gm5389, Isg20, Dll1, Ifitm2, S100a9, Klc4, Gm16011, Slc2a4,
Gm5417, Depp1, Tnxb, Tceal5, Kif12, Emilin1, Zfp366, Bmp7, Pik3r5, Itga11, Itpr3, 1700024J04Rik, Slc12a7, Gm14111, Chdh, Hal, Fgd5, Atp6v0c-ps1, Gm21596, Shq1, Gm7774, Gm10108, Cebpd, Pagr1b, Naprt,
Gimap1, Insl3, Gchfr, GM42416, C1qtnf9, Gm10155, Il1rn, Sde2, Dcxr, Tubb2b, Csf3r, Slc46a3, Gm44790, Cracr2b, Lrp5, Tchp, Gm18359, Gng8, Scgb3a1, Ch25h, Rfx2, Rpl9-ps4, Teddm2, Hmx2, Hspg2,
RP23-74O12.8, Zc3h12d, Fev, Gm10566, Tcf7l1, Tceal6, Hba-a2, Nt5dc2, Stab1, Gm12715, Sh2d2a, Trim47, Igfbp7, Slc9b2, Tektip1, Gm5937, Gm9449, Shisa5, RP23-145I16.3, Gm16171, Tph2, Ptger1, Ldlr, Pear1, Cdc37,
Pfdn1, Nrg2, Acer2, Nrp2, Papln, Lrrc47, Gm8641, Fam219a, Hmx3, Hirip3, Sirpb1b, Lhfpl5, Gstm1, Angptl2, Vim, Podxl, Pqbp1, Pnma8c, Gpr35, Gm10076, Tgm2, Mad1l1, Cd248, Olr1, Tmem176a,
Pard6b, Uaca, Otp, Gm4332, Lrg1, Gm10263, H2-K2, Cd151, Pdcd5-ps, Smoc1, Crip2, C1qc, Pik3ap1, Gps2, Myh9, Notch3, Slc10a4-ps, Alx4, Dscc1, Adcy4, Mt1, Gm17324, GM21798, Lcn2, Slc43a3,
Bcam, Arpc1b, Hk2, Amigo3, Gm10146, Gh, Hs3st4, Celsr1, P2ry6, Hmgn5, Slc17a8, Btnl10, Cckar, Stk32b, Il18r1, Irx1, Bex1, Tmem132d, St6galnac4, Trim63, Gm4617, Gm15427, Siglec1, Cacfd1, Gm12481,
Slc2a6, Dad1, B3gnt3, Prl, Gm12161, Aldh3b3, Rdh5, Smpd5, Myh7b, Lamb2, Maff, Ctsz, Lhfpl4, Stx1b, Bloc1s1, Tmem255b, Gm4823, Ifitm1, Ppp4r1l-ps, Bst2, Tppp3, Egfl7, Gm9531, Slco2b1, Gm6142

Down-regulated or lower (250):
2610524H06Rik, 9330132A10Rik, AC182748.3, Acot9, Adam10, Adgrl2, Anapc10, Ap3s1, Arap2, Arhgap5, Arl6, Arxes2, Asns, Atg4c, Atp5mg, Atp5mj, Atp5mk, Atp6ap2, Birc2, C330018D20Rik, Cacul1, Cartpt, Cdr1, Cep15, Chodl,
Cmpk1, Commd3, Commd8, Cops2, Cox7a2l, Cox7c-ps1, Cse1l, Cyp2j6, Cyp2j9, Cyp7b1, Dcun1d5, Ddx3y, Ddx52, Dio2, Dnajb9, Dnm1l, Dock1, Dock10, Dstn, Edil3, Eif4a2, Eif4g2, Elapor2, Eloc, Esd,
Exoc5, Exog, Fam171b, Fastkd1, Fkbp3, Fosb, Foxp2, Gabarapl2, Gabra1, Gbp4, Gja1, Cycs, Gm10123, Gm10182, Gm12854, Gm14400, Gm14401, Gm15387, Gm15542, Gm16199, Gm2026, GM20425, GM21750, Gm28036, Gm2830,
Gm28557, Gm29216, Gm3604, Gm4202, Gm43802, Gm43841, Gm4459, Gm4724, Gm7488, Gm7816, Gm8181, Gm9762, Gm9776, Gm9790, Golt1b, Gpbp1, Gpr155, Gpr34, Gtf2e2, Gulp1, Hnrnpa3, Hpf1, Hsd11b1, Igf1, Igsf1,
Il1rap, Il4, Iqck, Itgav, Klhl15, Klhl9, Ldah, Lrch2, Lrrtm2, Lrrtm4, Luzp2, Mcts1, Mettl4, Micu3, Mis12, Mplkip, Mrpl15, Mrps16, Msmo1, mt-Atp6, mt-Atp8, mt-Nd3, mt-Nd4l, mt-Nd6, Mterf3,
Mtmr2, Mtrnr2l7, Naa50, Nae1, Ndufaf1, Nt5c3, Nxt2, Ociad1, Ola1, Olfm3, Omg, Opalin, Ophn1, Pals2, Pcdh11x, Pcdha4, Pcnp, Pdcd10, Pdia3, Pdzd9, Pkd2l2, Pla2g7, Plcz1, Plxdc2, Polr2g,
Pop4, Pot1a, Pp2d1, Ppm1k, Ppp1cb, Ppp3r1, Prpf39, Prrg1, Ptbp2, Ptges3, Ptges3-ps, Purb, Ranbp2, Rap2b, Rap2c, Rbis, Rbm12b1, Rhobtb3, Rlim, Rmi1, Rnf11, Rnpc3, Ro60, Rpl10, Rpl10a-ps1,
Rpl22l1, Rpl36a-ps2, Rpl38, Rpl5, Rps2-ps10, Rps20, Rps27l, Rps4x, Sec11c, Sec22b, Serp1, Slc1a2, Slc25a14, Slc25a40, Slc25a46, Smim26, Smu1, Snx6, Srsf3, Sycp1, Tac2, Taf13, Thap12, Tm2d1, Tmem60,
Tmem71, Tnfaip6, Tomm7, Tprkb, Trac, Tram1, Trappc2, Trp63, Tspan2, Ttll7, Tubgcp4, Txnl1, Ube2n-ps1, Ube2v2, Ubxn8, Ugp2, Usp45, Vamp7, Vbp1, Vma21, Vmp1, Vps25, Vps35, Wdr31, Xpo1,
Xrcc5, Yipf4, Yy2, Zbtb33, Zc3h14, Zdhhc2, Zfp119a, Zfp2, Zfp24, Zfp386, Zfp410, Zfp617, Zfp729a, Zfp729b, Zfp748, Zfp758, Zfp759, Zfp788, Zfp87, Zfp938, Zfp942, Zfp951, Zfp994, Zmym6, Znf41-ps
